NIBR189
Homo sapiens, Harmonizome dataset DeepCoverMOA Drug Mechanisms of Action

Link: https://pubchem.ncbi.nlm.nih.gov/compound/36295259
Set type: drug perturbation
Association: gene-small molecule associations by differential expression of gene following small molecule perturbation
Measurement: protein expression by mass spectrometry

High expression (100):
- ANKRD24 (ankyrin repeat domain 24)
- TTLL4 (tubulin tyrosine ligase like 4)
- RBM48 (RNA binding motif protein 48)
- NEK4 (NIMA related kinase 4)
- TRPM7 (transient receptor potential cation channel subfamily M member 7)
- ZNF646 (zinc finger protein 646)
- PLEKHN1 (pleckstrin homology domain containing N1)
- CNBP (CCHC-type zinc finger nucleic acid binding protein)
- CSTB (cystatin B)
- DOCK9 (dedicator of cytokinesis 9)
- FIG4 (FIG4 phosphoinositide 5-phosphatase)
- RUSC2 (RUN and SH3 domain containing 2)
- CLN3 (CLN3 lysosomal/endosomal transmembrane protein, battenin)
- SUCO (SUN domain containing ossification factor)
- DNAH1 (dynein axonemal heavy chain 1)
- FDFT1 (farnesyl-diphosphate farnesyltransferase 1)
- CYP24A1 (cytochrome P450 family 24 subfamily A member 1)
- TMEM70 (transmembrane protein 70)
- MAP3K20 (mitogen-activated protein kinase kinase kinase 20)
- ZNRF2 (zinc and ring finger 2)
- SPHK2 (sphingosine kinase 2)
- JPT1 (Jupiter microtubule associated homolog 1)
- TMEM222 (transmembrane protein 222)
- SEMA4B (semaphorin 4B)
- CKS2 (CDC28 protein kinase regulatory subunit 2)
- CPOX (coproporphyrinogen oxidase)
- NAPB (NSF attachment protein beta)
- CYP51A1 (cytochrome P450 family 51 subfamily A member 1)
- HMGCR (3-hydroxy-3-methylglutaryl-CoA reductase)
- IFT80 (intraflagellar transport 80)
- RAET1G (retinoic acid early transcript 1G)
- UQCR10 (ubiquinol-cytochrome c reductase, complex III subunit X)
- FOXO1 (forkhead box O1)
- CCDC57 (coiled-coil domain containing 57)
- LSM10 (LSM10, U7 small nuclear RNA associated)
- ID1 (inhibitor of DNA binding 1)
- LYSMD1 (LysM domain containing 1)
- EIF5A (eukaryotic translation initiation factor 5A)
- KRT222 (keratin 222)
- C4orf33 (chromosome 4 open reading frame 33)
- TRAM2 (translocation associated membrane protein 2)
- SNRPG (small nuclear ribonucleoprotein polypeptide G)
- ACTBL2 (actin beta like 2)
- PAIP2 (poly(A) binding protein interacting protein 2)
- DBI (diazepam binding inhibitor, acyl-CoA binding protein)
- TMEM184A (transmembrane protein 184A)
- RPL37 (ribosomal protein L37)
- CYBRD1 (cytochrome b reductase 1)
- DST (dystonin)
- VCF1 (VCP nuclear cofactor family member 1)
- RNF146 (ring finger protein 146)
- TFCP2L1 (transcription factor CP2 like 1)
- BTBD1 (BTB domain containing 1)
- ALKBH5 (alkB homolog 5, RNA demethylase)
- HMBOX1 (homeobox containing 1)
- TSPAN15 (tetraspanin 15)
- RPL6 (ribosomal protein L6)
- ZC3H15 (zinc finger CCCH-type containing 15)
- ADIRF (adipogenesis regulatory factor)
- LRP11 (LDL receptor related protein 11)
- CBLB (Cbl proto-oncogene B)
- ATE1 (arginyltransferase 1)
- RBM42 (RNA binding motif protein 42)
- MAPK7 (mitogen-activated protein kinase 7)
- FGFBP1 (fibroblast growth factor binding protein 1)
- ISCA2 (iron-sulfur cluster assembly 2)
- PSMB9 (proteasome 20S subunit beta 9)
- H2AC21 (H2A clustered histone 21)
- RPL31 (ribosomal protein L31)
- ADIPOR1 (adiponectin receptor 1)
- TOM1L2 (target of myb1 like 2 membrane trafficking protein)
- MFAP3L (microfibril associated protein 3 like)
- IMMP2L (inner mitochondrial membrane peptidase subunit 2)
- LMBRD1 (LMBR1 domain containing 1)
- H2AZ1 (H2A.Z variant histone 1)
- OMA1 (OMA1 zinc metallopeptidase)
- C15orf61 (chromosome 15 open reading frame 61)
- PPP1R3D (protein phosphatase 1 regulatory subunit 3D)
- DCAF10 (DDB1 and CUL4 associated factor 10)
- EML3 (EMAP like 3)
- COX4I1 (cytochrome c oxidase subunit 4I1)
- PGAM4 (phosphoglycerate mutase family member 4)
- MEST (mesoderm specific transcript)
- TGFBR1 (transforming growth factor beta receptor 1)
- TNNC2 (troponin C2, fast skeletal type)
- DUSP6 (dual specificity phosphatase 6)
- RPS20 (ribosomal protein S20)
- APBA3 (amyloid beta precursor protein binding family A member 3)
- COA5 (cytochrome c oxidase assembly factor 5)
- H2BC18 (H2B clustered histone 18)
- SVIP (small VCP interacting protein)
- VMA21 (vacuolar ATPase assembly factor VMA21)
- GTF3A (general transcription factor IIIA)
- BCL3 (BCL3 transcription coactivator)
- ATP5IF1 (ATP synthase inhibitory factor subunit 1)
- DCTPP1 (dCTP pyrophosphatase 1)
- NENF (neudesin neurotrophic factor)
- PFDN4 (prefoldin subunit 4)
- B4GALT7 (beta-1,4-galactosyltransferase 7)
- METTL6 (methyltransferase 6, tRNA N3-cytidine)

Low expression (100):
ZNF337 ZC3H12A ADAM22 AGFG2 MIB2 CYTH1 CDIN1 CILP2 NCOR1 WHR1 SRGAP3 LYST CEP72 PPP2R3C CCDC150 EPHA4 ALG12 H1-6 SNRNP35 SLC49A4 POLR1D SYDE1 SC5D ZNF107 ANO8
B4GALT1 KIZ PHACTR2 TMCO4 AEN SHKBP1 TFAP4 PROSER1 WDR20 AIF1L BDNF MED8 KIAA0586 NADK MAFF RPP21 BCKDK RAP1GAP2 KLHL20 KMT2C DNAH14 ST6GALNAC4 MAST3 COX20 SLC43A2
NLRP1 CCNF DENND4A CHST3 ZNF700 ATF3 TMEM41A TNS1 DPYSL2 SIMC1 ZNF544 LZTS1 TUB ST6GAL1 ZNF282 PITPNM1 SVBP PIP4P2 ZNF776 CD58 TNFRSF12A MARK4 ESYT2 FLCN GRTP1
ZNF324 C7 CFAP97 AARS1 PTGR2 LIMCH1 CABLES1 DUOX1 ABHD17C PCGF3 SLC1A3 FUBP1 ZFAND3 ZFAT PLCD1 HOXA9 UNC13C TMCC1 DSE EIF2B4 PPP1R11 MIGA1 ARMCX5 CCN1 DCLRE1A
